Set: PPARGC1A KD human GSE36879 sample 3090
Species: Homo sapiens
Database: Enrichr library Gene Perturbations from GEO
Study: GSE36879
Set type: genes differentially expressed after knockdown, knockout, mutation or overexpression of the named gene
Resource: http://www.ncbi.nlm.nih.gov/geo/

Up-regulated or higher (293):
ACTB, ACTG1, ADIPOR1, ADM, AHR, AK4, AKAP12, ALDH1A3, ANKS1A, ANXA1, ANXA5, ARCN1, ARF4, ARID5B, ART3, ATIC, ATOX1, ATP1B3, ATRAID, ATXN7L3B, BAALC, BCAS3, BCL2A1, BLOC1S5, BNIP3,
BNIP3L, BUB1B, CALU, CAP1, CARHSP1, CAV1, CCDC90B, CCNG1, CD59, CD81, CDH19, CDK1, CDKN1A, CDKN1B, CEMIP, CEMIP2, CHPT1, CHRDL1, CLNS1A, COL4A1, COL4A2, COL5A2, COPB2, COTL1, COX7A2,
COX7C, CPOX, CREB3L2, CREG1, CTNNB1, CTSB, CTSK, CUEDC2, CUTA, CYBA, CYFIP1, DAD1, DCT, DDIT4, DHX40, DPYSL2, DUSP6, DYNLT3, EDNRB, EEF1G, EEF2, EIF3CL, EIF3L, EMP1, ETFB,
FABP5, FABP7, FAM162A, FAM3C, FKBP9, FNDC3B, G6PC3, GABARAP, GAGE12C, GAGE12E, GANAB, GBE1, GLO1, GNAS, GNG10, GNG11, GNG12, GNS, GPNMB, GPR137B, GPX1, GSN, GSTM3, GSTO1, H3P6,
H4C3, HDGF, HEXB, HEY1, HMGA2, HPRT1, HSP90B1, IARS1, IARS2, IER3, IFNGR2, IGF2BP3, IGFBP3, IL13RA2, INHBA, INPP4B, ITGB5, ITIH5, ITM2B, ITPRID2, KDM3A, KPNA2, KTN1, KYNU, LAMB1,
LAMC1, LGALS1, LIF, LINC00623, LPL, LTA4H, LUM, MAGED1, MAPK6, MARCKSL1, METTL9, MGAT4B, MGAT5, MGLL, MGP, MGST3, MIA, MIF, MIR21, MLLT11, MORF4, MORF4L1, MORF4L2, MT1F, MT1H,
MT1HL1, MT1X, MT2A, MYH10, MYO10, NAP1L1, NBL1, NBPF10, NBPF15, NDRG1, NEFL, NHP2, NIBAN1, NIT2, NOP53, NPC2, NREP, NT5E, OSBPL10, OSBPL9, P4HA1, P4HA2, P4HB, PABPC1, PABPC3,
PAICS, PALLD, PAM, PCOLCE, PDHX, PDIA6, PGAM1, PGK1, PGM1, PHC2, PIH1D1, PIK3C2A, PIR, PLAT, PLOD3, PLS3, PMP22, PNRC2, PON2, PPT1, PRDX4, PRDX6, PRKACB, PRKAR1A, PRNP,
PRSS23, PTTG1IP, QPCT, RAB13, RAP1B, RBMS1, RBPJ, RCN2, REEP5, RGL1, RHOA, RHOC, RND3, RNF144A, ROBO1, RPL10A, RPL11, RPL12, RPL27, RPL29, RPL3, RPL34, RPL36, RPL7A, RPLP0,
RPLP0P6, RPLP1, RPN2, RPS14P3, RPS18, RPS24, RPS27A, RPS27L, RPS29, RPS4X, RPS6KA3, RUVBL2, S100A6, SAT1, SCRG1, SEC31B, SEC61G, SEL1L3, SERPINE2, SH2B3, SHC1, SLC20A1, SLC25A13, SLC25A36, SMS,
SMURF2, SPARC, SPCS1, SPP1, SPRY2, SPRY4, SRP14, SRPX, SSR1, SSR4, ST3GAL5, TAC1, TAX1BP1, TCEAL4, TENT5A, TFRC, TGFBI, TMEM123, TMEM14B, TMEM158, TMEM255A, TMEM59, TMSB10, TMX4, TOMM7,
TPI1, TRIB1, TRMT112, TSC22D1, TSPAN3, TUBA1A, TYR, UBE2E1, UBL3, UFC1, UQCR11, VAPA, VCAN, VIM, VKORC1, WWTR1, ZNF106, ZNHIT1

Down-regulated or lower (307):
EIF6, PSMC3, C11orf58, PSMB3, SLC25A3, S100B, SRSF3, MRPL58, UBE2K, EIF3K, SEM1, DLD, EBNA1BP2, TUBA1B, H3-3B, AIMP2, CIB1, PSMB6, SLC67A1-AS, SNX3, GLRX2, PSMB5, CAPZA1, SNRNP25, RPS8,
UBB, NEDD8, PRDX1, TPT1, COX5B, KPNB1, NSA2, EEF1A1, WDR82, PLSCR1, QARS, VPS35, HSPA8, PSMA4, HDAC1, CNOT7, TUBA1C, MTHFD2, BAMBI, ATP5PB, COX6B1, IFITM3, NGRN, EIF4A3, CORO1C,
EMG1, LGALS3, PSMD14, ILF2, GHITM, FTH1, MRPL22, DEK, PFN1, PPIP5K2, TMED5, MITF, ATP6V1G1, IMP4, RDH14, RRAGD, IDH3A, AP1S2, ATP5MC1, ARPC5L, POM121C, NDUFA5, RRS1, FTL, TRMT5,
CS, DNAJB6, SERF2, ID3, UBE2N, CD63, PCLAF, VAMP3, DNAJC2, MRPL9, PTMA, UQCR10, UBA52, AURKAIP1, UQCRFS1, PRC1, QDPR, ATP5F1C, AP2S1, EEF1B2, SLC7A5, HSPE1, SNRPB2, PBK, IMPDH2,
NANS, HLA-DRB5, UQCRB, ZMIZ1, OAZ1, HNRNPAB, IL24, CTAG2, TUBB, TYMS, LDHB, EEF1A1P9, COX6C, GLRX5, SLC30A1, MRTO4, GDF15, HLA-DRA, NQO2, UGP2, SERPINA3, ADGRG1, MRPL49, SUCLG1, UPP1,
CCT2, SEPTIN7, PSMA7, PSMB1, PPP1R14B, SQSTM1, NDUFAB1, NME1-NME2, ATP1A1, PPIF, COA3, VDAC2, ARPC1B, YWHAB, HSP90AA1, HAX1, MAD2L1BP, EIF4A1, LRRC47, POLR3K, CDC20, PSMD4, CAPN3, RPL9, S100A4,
HK2, NOP16, PSAP, ATP5MC3, TIMP3, NARS1, ATP5MG, TXNL1, TIMM17A, APMAP, SNRPG, RPL36AL, ADI1, MRPS30, SNRPD3, PHB2, UQCRC1, DDX1, NUP50, MBNL1, PSMA1, ATP5PD, RAN, CTAG1A, C5orf15,
PEBP1, PSMA3, CIAPIN1, COXFA4, XPO1, TFAM, COX4I1, RPL26L1, NPTN, PTMAP5, IRAK1, MTCH2, SLC25A6, ANP32B, MIR1244-3, PLP2, TMA7, PHACTR1, CSTB, RPL28, IMMT, LSM3, DNAJA1, RCAN1, ISG20,
RPS3, FASTKD1, MRPL34, EIF3G, NOP56, CYB5R2, ATP5MJ, TIMM10, CCNB1, NIPSNAP2, TUBB3, PSMC6, TMBIM6, ARMCX6, CCT3, COX6A1, SRSF2, LAPTM4A, C1QBP, H2AZ1, CNBP, CMC2, PSMA6, CLTC, UBE2C,
POP4, APOBEC3B, OAT, TUBB4B, COX7B, RAB38, UFD1, COX5A, UBE2V2, NDUFB4, NPM1, FN1, HMGN2, NOL11, UTP11, RWDD1, ALDH9A1, SUMO3, ATP6V1E1, TOMM22, HSPA5, TBC1D16, CYCS, CIAO2B, TXNRD1,
BOLA2, XAGE1B, POLR2L, RAB5IF, MTDH, LPXN, COX8A, NOLC1, TXN2, CD9, GOT1, CFAP20, CTSL, PSMA5, PNP, HNRNPA2B1, MRPL15, TOR1AIP1, SEC11A, UBE2S, NDUFAF4, ARL8B, HIGD1A, POLR2G, NDUFA8,
EIF2B1, PSMD10, DDX39A, U2AF1, HSD17B12, ATP5F1B, VBP1, LITAF, ANXA2, ECHS1, UBE2D3, LSM7, TAF9, SLC26A2, NDUFS3, CEBPB, AHSA1, CDCA3, LSM6, HSPD1, PSMC4, HMGB1, PSMC2, MRPS12, BLCAP,
SLC25A5, RPS16, EIF1, CCT5, RPS20, PSMB4, DKC1
